Organism: Homo sapiens
Source: Enrichr library RNAseq Automatic GEO Signatures Human
Set type: genes differentially expressed between conditions of a GEO RNA-seq study

Up-regulated or higher (250):
TRAF4, BICD2, GPATCH4, AHR, SFN, COA7, DDX56, IL11, GEMIN5, ODC1, OSMR, JDP2, PRPF19, PDCD11, DDX31, ADRM1, EHD1, S100A11, TRIM47, TATDN2, ATP1B3, POLR1E, PABPC4, RUNX3, BICD1,
FASTKD4, NUCLEOLIN, TSKU, TRIM27, CAPN15, HK2, PNO1, WDR74, IFIT2, SLC7A1, DNAJA2, ITGA6, NOP16, NSUN2, DUSP7, DCBLD2, TNFRSF21, REXO4, SBNO2, SLCO4A1, EFHD2, DKC1, ADM, PDLIM5, NAA50,
NFKBIA, MFHAS1, MID1, TRIB3, CCDC86, MTCL2, TPBG, IER5L, TLCD3A, RRP9, FRMD3, ISG20L2, EIF4A1, CDC25A, RBM14, SGK1, NOLC1, RSL1D1, SQSTM1, KIFC3, TNFRSF11B, PHF23, MYC, GRPEL1, CCT5,
TOB2, P3H2, CAVIN1, TNFRSF10A, NIP7, PLK2, AMER1, TUBB6, NOP2, PGAM5, PA2G4, PSMD11, BIRC3, IPO4, HNRNPF, SEH1L, DUSP4, HSPA8, PTDSS1, CLUH, NOP56, CD83, DDIT4, POLR1B, SPEN,
TXNRD1, C3, ZYX, RRP1B, STAMBPL1, DPH2, ITPRIP, NFKB2, CSF1, MLX, FJX1, DRAM1, FAM107B, NFKB1, ID1, LRRC8C, SOCS3, ATP13A3, OASL, TNFRSF12A, ST3GAL1, BYSL, CGA, SRF, TTLL12,
RRP12, TOMM40, CHST3, EPGN, WDR43, DIAPH1, SURF6, CYP1B1, PLCL2, PRMT1, SERPINE2, TRAF2, GRWD1, MYBBP1A, NOC3L, TOP1, GJC1, NUAK1, ABCF2, CCND1, PHLDA2, FOXK2, DUSP2, TMEM201, BAZ1B,
SRM, IL27RA, EPAS1, ZNFX1, TUBA1C, UBE2O, SACK1H, PITPNC1, NAMPT, ALPP, RELT, SLC19A1, EPOP, NAT10, GSPT1, COTL1, CHSY1, PVR, NKRF, PPAN, CDV3, DKK1, XPO6, HNRNPAB, ETF1,
FKBP4, BCAR3, MIEF1, GEMIN4, EPHA2, SINHCAF, PPIF, DNAJA1, EXT1, AJUBA, MPRIP, DDX21, STC2, PTGES, ITGA2, THBD, LPCAT1, IMP4, ID3, MAP2K3, DHX37, NT5E, GATA2, LARP1, CD44,
RNF145, SLC16A6, AHDC1, NPAS2, YWHAG, ARHGEF2, C1QBP, FST, DNAJB1, LYAR, STK17A, BCAR1, GTF3C4, TBC1D2, ACTG1, AEN, SMAD6, HSPA1B, LAMB1, NCLN, MCTP2, TCOF1, YAP1, RRP1, TUBB,
MAP3K14, SRXN1, NOB1, RRS1, DDX47, PTGS2, GPAT3, HMGA1, DHX34, SRPRB, SELENOI, FOSL1, EGLN1, ATAD3B, UTP14A, POP1, TUBB4B, SLC1A5, MRTO4, URB2, ASB6, PPRC1, MTA2, LRP8, MAK16

Down-regulated or lower (250):
ABCA1, ABHD4, ABLIM1, ABTB1, ADAM9, ADAMTS6, ADGRG2, AFF1, AHNAK2, AHSA2P, AKAP9, ALDH3B1, ANKRD12, AP000769.1, ARGLU1, ARID5B, ASPM, ATF7IP, ATOSA, ATRX, B4GALT4, BAZ2B, BLTP1, BMF, BNIP3L,
BOD1L1, BRCA1, BRD8, C1orf198, C21orf58, C5AR2, CALCOCO1, CALCOCO2, CALD1, CASP8AP2, CCDC14, CCDC18, CCDC80, CCDC82, CCDC88A, CCDC9B, CCN2, CCN5, CCNG2, CD24, CD82, CDA, CDK5RAP3, CDKN2B, CENPC,
CENPE, CENPF, CEP295, CEP44, CFH, CIRBP, CKAP2, CKAP2L, CLK1, CLU, CNTRL, COL1A1, COL3A1, COL4A3, COL4A4, COL5A1, COL7A1, CORO6, CPLANE1, CREB3L2, CREBRF, CSDC2, CTC-295J13.3, CTTNBP2NL, DAB1,
DAB2, DDB2, DENND3, DEPDC1, EFHC1, EPB41L4A, EPM2AIP1, ETAA1, EYA4, FAM111A, FAM76B, FBXO32, FMN1, FNIP1, FOXO4, FOXP1, GABRE, GCC2, GLCCI1, GLUL, GOLGA4, GOLGA8A, GOLGA8B, GOLGB1, GPR173,
GREM1, GSN, GTPBP2, H1-0, HBP1, HDAC6, HERC2P2, HMGB2, HMMR, IFT80, IGFN1, IGSF10, ING4, ITGB8, JMJD1C, JMY, KCNG1, KCTD7, KIF14, KIF18A, KIF20B, KIFC2, KLF7, KLF9, KLHL24,
KNTC1, KTN1, LAMB3, LDLRAD4, LENG8, LUC7L3, MAP2, MAP7, MEF2D, MEGF9, MFAP2, MIS18BP1, MLXIPL, MTMR9LP, MUC16, MXD3, MYO15B, NDC80, NFATC4, NFKBIZ, NKTR, NPNT, NR1D2, NRBP2, NREP,
NUDT6, OBSCN, OGT, OLFML2A, OSBPL9, PAX6, PCDHAC2, PCF11, PCMTD1, PCMTD2, PDCD4, PDGFRB, PEX2, PHF21A, PHIP, PIEZO2, PIM1, PJA2, PLCXD2, PLD1, PNISR, PNMA2, PNN, PNRC1, PNRC2,
PPIG, PPL, RB1CC1, RBBP6, RHOBTB1, RHPN1, RICTOR, RIF1, RNF150, RNF19A, RNF44, RNPC3, RSF1, RSRP1, S1PR3, SALL4, SAMD9, SC5D, SCARA3, SCN1A, SEMA3C, SEMA6D, SESTD1, SGMS1, SGO2,
SGSM2, SLC22A3, SLC48A1, SLCO2A1, SMC3, SMC4, SORL1, SPC24, SPINK13, SREK1, SRSF10, SRSF11, SRSF5, STAC2, STAT2, TBC1D8B, TCEAL9, TCIRG1, TENM1, TNS2, TOP2A, TP53INP1, TPR, TRIM52, TSPYL4,
TTC14, TTK, TUB, TXNIP, UACA, UBALD2, UBXN4, ULK1, USP48, VAMP1, VMP1, VPS13A, WDR19, WIPF1, WSB1, XPC, YPEL5, ZFC3H1, ZFX, ZKSCAN8, ZNF300, ZNF302, ZNF33A, ZNF33B, ZRANB2

Gene list: Transcriptomal Late Penetrating Peptides GSE148689 4
Study: GSE148689
